CPC001 PC3 24H-ivachtin-10.0
Homo sapiens, Enrichr library LINCS L1000 Chem Pert

Set type: genes differentially expressed after treatment with a drug or compound
Resource: https://clue.io/

Up-regulated or higher (11):
ATP6V1E1, B4GALT7, BPESC1, CAV1, CAV2, CENPS, DNAJC4, MOG, PIP4K2C, PRB1, ZWILCH

Down-regulated or lower (6):
ATXN10 CDC16 DFFB MPP3 PTPRF SPDL1
